Organism: Homo sapiens
Source: Harmonizome dataset Tahoe Therapeutics Tahoe 100M Perturbation Atlas
Set type: drug perturbation
Association: gene-drug perturbation associations by differential expression of gene following drug perturbation
Measurement: gene expression by RNA-seq

Increased expression (100):
- TMSB4X (thymosin beta 4 X-linked)
- GAPDH (glyceraldehyde-3-phosphate dehydrogenase)
- PTMA (prothymosin alpha)
- VCL (vinculin)
- EEF2 (eukaryotic translation elongation factor 2)
- TXNRD1 (thioredoxin reductase 1)
- ITGB1 (integrin subunit beta 1)
- NFAT5 (nuclear factor of activated T cells 5)
- PKM (pyruvate kinase M1/2)
- ADAM10 (ADAM metallopeptidase domain 10)
- MINDY2 (MINDY lysine 48 deubiquitinase 2)
- SERPINB1 (serpin family B member 1)
- GOLGA4 (golgin A4)
- FLNB (filamin B)
- RPS6 (ribosomal protein S6)
- MAP3K14 (mitogen-activated protein kinase kinase kinase 14)
- PABPC1 (poly(A) binding protein cytoplasmic 1)
- LOC112694756 (uncharaterized LOC112694756)
- RHOA (ras homolog family member A)
- RTN4 (reticulon 4)
- B2M (beta-2-microglobulin)
- S100A6 (S100 calcium binding protein A6)
- PYGB (glycogen phosphorylase B)
- PPP3CA (protein phosphatase 3 catalytic subunit alpha)
- HSP90AB1 (heat shock protein 90 alpha family class B member 1)
- RPL26 (ribosomal protein L26)
- PDE4D (phosphodiesterase 4D)
- SQSTM1 (sequestosome 1)
- ADAM9 (ADAM metallopeptidase domain 9)
- PTBP2 (polypyrimidine tract binding protein 2)
- EEF1A1 (eukaryotic translation elongation factor 1 alpha 1)
- EGFR (epidermal growth factor receptor)
- PDGFC (platelet derived growth factor C)
- ANK2 (ankyrin 2)
- RB1CC1 (RB1 inducible coiled-coil 1)
- DSCAM (DS cell adhesion molecule)
- ENOX1 (ecto-NOX disulfide-thiol exchanger 1)
- EIF1 (eukaryotic translation initiation factor 1)
- SREBF2 (sterol regulatory element binding transcription factor 2)
- RPL3 (ribosomal protein L3)
- BNIP3 (BCL2 interacting protein 3)
- JMJD1C (jumonji domain containing 1C)
- HSPA9 (heat shock protein family A (Hsp70) member 9)
- VMP1 (vacuole membrane protein 1)
- RPL12 (ribosomal protein L12)
- IBTK (inhibitor of Bruton tyrosine kinase)
- METTL15 (methyltransferase 15, mitochondrial 12S rRNA N4-cytidine)
- ANKRD12 (ankyrin repeat domain 12)
- NQO1 (NAD(P)H quinone dehydrogenase 1)
- CDC42BPA (CDC42 binding protein kinase alpha)
- SMNDC1 (survival motor neuron domain containing 1)
- GARS1 (glycyl-tRNA synthetase 1)
- SBF2 (SET binding factor 2)
- COG5 (component of oligomeric golgi complex 5)
- RNF145 (ring finger protein 145)
- NCEH1 (neutral cholesterol ester hydrolase 1)
- EPRS1 (glutamyl-prolyl-tRNA synthetase 1)
- ENO1 (enolase 1)
- TMEM65 (transmembrane protein 65)
- ROCK1 (Rho associated coiled-coil containing protein kinase 1)
- TBL1XR1 (TBL1X/Y related 1)
- RPL11 (ribosomal protein L11)
- PICALM (phosphatidylinositol binding clathrin assembly protein)
- MAP3K2 (mitogen-activated protein kinase kinase kinase 2)
- PTEN (phosphatase and tensin homolog)
- SRRM2 (serine/arginine repetitive matrix 2)
- PLEKHA4 (pleckstrin homology domain containing A4)
- CLIP1 (CAP-Gly domain containing linker protein 1)
- RACK1 (receptor for activated C kinase 1)
- CLTC (clathrin heavy chain)
- RBM25 (RNA binding motif protein 25)
- ATF4 (activating transcription factor 4)
- RUSC2 (RUN and SH3 domain containing 2)
- EIF4A2 (eukaryotic translation initiation factor 4A2)
- THOC2 (THO complex subunit 2)
- KDM6A (lysine demethylase 6A)
- GBE1 (1,4-alpha-glucan branching enzyme 1)
- TMEM14B (transmembrane protein 14B)
- PRRC2C (proline rich coiled-coil 2C)
- RARS1 (arginyl-tRNA synthetase 1)
- ZNF148 (zinc finger protein 148)
- OGT (O-linked N-acetylglucosamine (GlcNAc) transferase)
- ARL4C (ARF like GTPase 4C)
- RPL7A (ribosomal protein L7a)
- TMEM41B (transmembrane protein 41B)
- EIF3A (eukaryotic translation initiation factor 3 subunit A)
- EXT1 (exostosin glycosyltransferase 1)
- SMC3 (structural maintenance of chromosomes 3)
- AMOTL2 (angiomotin like 2)
- CEP95 (centrosomal protein 95)
- VPS13A (vacuolar protein sorting 13 homolog A)
- DSTN (destrin, actin depolymerizing factor)
- MARS1 (methionyl-tRNA synthetase 1)
- RPS18 (ribosomal protein S18)
- YARS1 (tyrosyl-tRNA synthetase 1)
- EIF2AK2 (eukaryotic translation initiation factor 2 alpha kinase 2)
- TAF15 (TATA-box binding protein associated factor 15)
- PNN (pinin, desmosome associated protein)
- ZBTB20 (zinc finger and BTB domain containing 20)
- GGNBP2 (gametogenetin binding protein 2)

Decreased expression (100):
- RBMS3 (RNA binding motif single stranded interacting protein 3)
- CPED1 (cadherin like and PC-esterase domain containing 1)
- PDE4B (phosphodiesterase 4B)
- HSP90B1 (heat shock protein 90 beta family member 1)
- SSBP2 (single stranded DNA binding protein 2)
- HSPA5 (heat shock protein family A (Hsp70) member 5)
- BMP10 (bone morphogenetic protein 10)
- SLC1A3 (solute carrier family 1 member 3)
- CACNB4 (calcium voltage-gated channel auxiliary subunit beta 4)
- FOXP1 (forkhead box P1)
- B3GALT1 (beta-1,3-galactosyltransferase 1)
- WSB1 (WD repeat and SOCS box containing 1)
- DLG1 (discs large MAGUK scaffold protein 1)
- GLI3 (GLI family zinc finger 3)
- HNRNPA2B1 (heterogeneous nuclear ribonucleoprotein A2/B1)
- HSP90AA1 (heat shock protein 90 alpha family class A member 1)
- RFC3 (replication factor C subunit 3)
- HDAC9 (histone deacetylase 9)
- NFIA (nuclear factor I A)
- ARID4B (AT-rich interaction domain 4B)
- QKI (QKI, KH domain containing RNA binding)
- TOP2A (DNA topoisomerase II alpha)
- ERO1A (endoplasmic reticulum oxidoreductase 1 alpha)
- HSPH1 (heat shock protein family H (Hsp110) member 1)
- UNC13A (unc-13 homolog A)
- PRUNE2 (prune homolog 2 with BCH domain)
- DIAPH3 (diaphanous related formin 3)
- ARL6IP1 (ARL6 interacting reticulophagy regulator 1)
- FUS (FUS DNA/RNA binding protein)
- HNRNPU (heterogeneous nuclear ribonucleoprotein U)
- NAV2 (neuron navigator 2)
- DNAJC3 (DnaJ heat shock protein family (Hsp40) member C3)
- BCOR (BCL6 corepressor)
- ANXA1 (annexin A1)
- BZW2 (basic leucine zipper and W2 domains 2)
- CNOT4 (CCR4-NOT transcription complex subunit 4)
- CAMKMT (calmodulin-lysine N-methyltransferase)
- PFKFB4 (6-phosphofructo-2-kinase/fructose-2,6-biphosphatase 4)
- ASCC3 (activating signal cointegrator 1 complex subunit 3)
- NAMPT (nicotinamide phosphoribosyltransferase)
- INTS6 (integrator complex subunit 6)
- UBR5 (ubiquitin protein ligase E3 component n-recognin 5)
- IMMP2L (inner mitochondrial membrane peptidase subunit 2)
- ECT2 (epithelial cell transforming 2)
- MYO5C (myosin VC)
- RLF (RLF zinc finger)
- RYBP (RING1 and YY1 binding protein)
- ATOSA (atos homolog A)
- TRA2A (transformer 2 alpha homolog)
- FER1L6 (fer-1 like family member 6)
- ACTN4 (actinin alpha 4)
- YWHAZ (tyrosine 3-monooxygenase/tryptophan 5-monooxygenase activation protein zeta)
- INPP4B (inositol polyphosphate-4-phosphatase type II B)
- GALNT5 (polypeptide N-acetylgalactosaminyltransferase 5)
- HIBCH (3-hydroxyisobutyryl-CoA hydrolase)
- PDE7B (phosphodiesterase 7B)
- SOX6 (SRY-box transcription factor 6)
- NOP58 (NOP58 ribonucleoprotein)
- RAD18 (RAD18 E3 ubiquitin protein ligase)
- TTC28 (tetratricopeptide repeat domain 28)
- SEPTIN7 (septin 7)
- TRIO (trio Rho guanine nucleotide exchange factor)
- ZNF438 (zinc finger protein 438)
- ZEB1 (zinc finger E-box binding homeobox 1)
- CTBP2 (C-terminal binding protein 2)
- PSPC1 (paraspeckle component 1)
- SPDYA (speedy/RINGO cell cycle regulator family member A)
- AEBP2 (AE binding protein 2)
- EGLN1 (egl-9 family hypoxia inducible factor 1)
- APLF (aprataxin and PNKP like factor)
- NUSAP1 (nucleolar and spindle associated protein 1)
- CYB5B (cytochrome b5 type B)
- TRERF1 (transcriptional regulating factor 1)
- HMGB1 (high mobility group box 1)
- EZH2 (enhancer of zeste 2 polycomb repressive complex 2 subunit)
- TOP1 (DNA topoisomerase I)
- RBFOX2 (RNA binding fox-1 homolog 2)
- SYNE2 (spectrin repeat containing nuclear envelope protein 2)
- TNFRSF10D (TNF receptor superfamily member 10d)
- KDM3A (lysine demethylase 3A)
- MEIS2 (Meis homeobox 2)
- IFI16 (interferon gamma inducible protein 16)
- SEC24B (SEC24 homolog B, COPII component)
- LCORL (ligand dependent nuclear receptor corepressor like)
- PTBP1 (polypyrimidine tract binding protein 1)
- MACROD2 (mono-ADP ribosylhydrolase 2)
- ATP11A (ATPase phospholipid transporting 11A)
- FNDC3B (fibronectin type III domain containing 3B)
- SGMS2 (sphingomyelin synthase 2)
- DYRK1A (dual specificity tyrosine phosphorylation regulated kinase 1A)
- SH3TC2 (SH3 domain and tetratricopeptide repeats 2)
- TCF7L2 (transcription factor 7 like 2)
- SAFB2 (scaffold attachment factor B2)
- NASP (nuclear autoantigenic sperm protein)
- SON (SON DNA and RNA binding protein)
- SDCBP (syndecan binding protein)
- CCDC88A (coiled-coil and HOOK domain protein 88A)
- PTTG1IP (PTTG1 interacting protein)
- JUN (Jun proto-oncogene, AP-1 transcription factor subunit)
- PPM1D (protein phosphatase, Mg2+/Mn2+ dependent 1D)

Gene set: Methyl aminolevulinate (hydrochloride)_SNU-1
Methyl aminolevulinate (hydrochloride) perturbation in SNU-1 cell line (Tahoe Therapeutics)
